Organism: Homo sapiens
Source: Enrichr library L1000 Kinase and GPCR Perturbations
Set type: genes differentially expressed after knockdown, knockout, mutation or overexpression of the named gene
Resource: https://clue.io/

Up-regulated or higher (300):
ABCA11P, ABHD6, ADAM18, ADAM20, ADARB2, ADIPOR1, AFF3, AKR1C4, ALAS1, ALG13, AMACR, ANKRD55, AOAH, AOC2, AP4S1, APTX, ARFGAP2, ARHGAP45, ARSD, ATPAF2, AVL9, AVPR2, B3GALT5, B4GALT7, BAHD1,
BBS4, BICDL1, BIN3, BLVRA, BPY2, BRF2, C13ORF41, C14orf93, C22orf46P, C5AR2, CCL16, CCL25, CCR8, CD28, CDK7, CEMP1, CERNA1, CFAP410, CGREF1, CHRNA10, CHRNE, CILK1, CLCN7, CMA1, CPLX2,
CPN2, CSF3, CSHL1, CWC25, CXCR1, CYP19A1, CYP2A7P1, CYP2D6, CYP3A4, DCLK2, DDR1-DT, DHRS12, DLGAP1, DNAJA3, DNAJC28, DNAJC8, DNM1, DOK1, EEF1A1, EID1, ELAC1, EPHA3, ERF, ERMAP, ESRRA,
ETFB, ETV1, EXTL1, FAM149B1, FARSA, FGF21, FGF8, FRS2, FSHB, GABARAPL3, GALK2, GH1, GH2, GHRHR, GJD2, GLOD4, GP5, GPER1, GPR50, GREB1, GSTM4, HABP4, HERC2P3, HFE, HLA-DOA,
HPS5, HSD17B3, HTR1E, HTR7P1, ICE2, IFNA21, IGF2BP2, IKZF1, INTS15, IQSEC3, ITGB3BP, ITPK1, KCNA4, KCNH1, KCNJ13, KCNK1, KCNK7, KCNQ1, KCNQ3, KIAA0408, KIF5C, KIR2DL4, KLF17P1, KLHL1, LILRB5,
LIN7A, LIPF, LOC100287590, LOC282997, LOC646934, LOC730227, LPL, LRP5L, LRRC14, LUZP2, LYRM9, LZTS1, MAGOH2P, MAP1LC3C, MAPK8IP1, MARK3, MCOLN1, MED27, MED8, MGAT2, MIP, MKRN3, MMP16, MMP25, MPI,
MTMR10, MTNAP1, MYO15A, MYT1L, NACA2, NAV3, NDST4, NFYC, NPAP1, NPPA, NPY2R, OR10H1, OR52A1, OR7C1, OSBP, OXCT1, PACC1, PAX9, PCBD1, PCDHB12, PCNX2, PHAF1, PIGB, PIGC, PIP4K2B,
PKLR, PKNOX1, PKNOX2, PLAA, PLCL2, PLEKHA6, POLL, POLR1E, PPIA, PPIEL, PPP2R5B, PPP4R2, PRCC, PRKN, PRUNE1, PTPN6, PUS3, QSER1, RAB26, RABIF, RAD21L1, RASGRP2, RBM12B-AS1, RBMX2, RCE1,
RELB, RFX3, RHBG, RIMS1, RING1, RNF130, RNF31, ROS1, RPAP1, RPL17, RPL23, RPL27, RPL37, RPL5, RPS10, RPS17, RPS23, RPS28, RPS2P45, RUNX2, SACK1E, SAXO6, SCAND2P, SCARB1, SCN2B,
SEC14L4, SENP3, SENP5, SH2D1A, SH2D3C, SIRT6, SLC10A3, SLC11A2, SLC22A11, SLC22A13, SLC24A1, SLITRK2, SNPH, SRGAP3, SSX1, SSX3, STARD13, STEEP1, STMN3, STOML1, SULT4A1, TACR1, TADA2A, TAS2R16, TAS2R7,
TBCD, TBL1Y, TCF7, TERF1, TEX13A, THTPA, TINF2, TLX1, TMEM222, TMEM238L, TMPRSS15, TNFRSF8, TOM1, TPMT, TRAV8-3, TRBC2, TRD, TRIM52, TRPC7, TTC4, TTPA, TUBA8, USP20, USP7, VPS11,
WDR44, WNT8B, WWP2, XPC, YIPF1, ZBTB14, ZBTB40, ZC3HAV1, ZFP2, ZFP36L1, ZFYVE9, ZKSCAN3, ZMIZ2, ZMYM6, ZNF10, ZNF16, ZNF202, ZNF280A, ZNF280B, ZNF282, ZNF43, ZNF493, ZNF510, ZNF75D, ZNF839

Down-regulated or lower (300):
AANAT, ACAT2, ADAM29, ADAM5, AGBL3, AKAP1, AKAP9, ANKS1B, ANP32CP, AP5S1, AQP7, ARID4B, ARK2N, ARL15, ARL5A, ARR3, ASB4, ATF7, ATP1B4, ATP2A2, ATP2B3, AVPR1A, AZGP1P1, B3GNT4, BIRC5,
BTC, CABP5, CACNA1G, CACNA1S, CACNB1, CACNG1, CADM4, CAPN10, CARD10, CAV3, CBX8, CCAR2, CCDC144A, CCDC33, CCDC40, CCDC82, CCIN, CCT8L2, CDC25C, CDKN2A-AS1, CDY1, CEP43, CHD9, CHST3, CLASP1,
CLOCK, CLTC, CNGB1, COIL, CPLANE2, CRHR2, CRYGA, CSNK1G1, CUL3, CUZD1, CYP2A13, CYSLTR1, DBF4B, DCAKD, DCHS2, DENND6B, DISC1, DLX4, DNAAF8, DNAH9, DOCK9, DRC3, DRD4, DRICH1, DUS4L,
DUSP13B, DUSP7, E2F1, EDA, EFCAB6, ELOVL6, ELP6, ERBB2, EXOC6B, FBXW10B, FDPS, FGF16, FGF23, FHL3, FLJ11710, FNDC8, FOXB1, FOXD3, FOXE3, FOXL1, FSTL4, GABRQ, GARNL3, GATA2, GCGR,
GJA5, GJA9, GJC2, GLP1R, GLP2R, GLRX3, GNAT1, GNAT3, GPATCH4, GPLD1, GPR107, GPR137, GRIK3, GTSE1, GUCA1B, GUCY2F, H2BC13, HCG4B, HCRT, HERC3, HES2, HMGCR, HOXC13, HOXC5, HRC,
HTR1A, HTR1D, HTT, HYDIN, IKZF4, IL10, IL17A, IL1RN, IL4, IQCK, IRGC, IRS4, ITGB1, JAK3, KCNA2, KCNA6, KCNE1, KCNQ1DN, KLHL35, KRT19P2, KRT37, KRTAP5-9, KTN1, LCOR, LIMK1,
LINC00574, LINC00837, LINC01565, LINC01711, LINC02249, LINC03124, LLPH, LMX1B, LOC100127886, LOC100131532, LTK, LYZL6, MAL, MAML3, MAST2, MC3R, MCF2L2, METTL2B, MGAT5, MGC2752, MLL4, MROH9, MRPS12, MTNR1A, MYCNOS,
MYO19, MYO7B, NME6, NPBWR2, NPHP1, NPHP4, NPPC, NRDE2, NTN3, NUDT7, NUP188, NUP54, OCLM, OR10C1, OR10H2, OTUD4, OXT, P2RX2, PAK4, PAQR5, PCDHB13, PCNA, PDC, PDGFB, PDLIM4,
PDLIM7, PDX1, PDZD7, PFKFB1, PGK2, PHLDB1, PIN1P1, PITPNM3, PIWIL2, PLA2G2E, PLCH1, PLEKHH3, PLSCR2, POLD1, POLR2C, POLR2I, POU3F1, PPP1R3A, PRICKLE3, PRP4K, PYCR1, QPCTL, RAB40C, RABEP2, RANBP1,
RARS2, RASAL2, RBM26, RBP3, RFPL1, RGSL1, RHO, RHOBTB2, RNF5, RPLP1, RUSC2, RXFP3, SAMD4B, SCN4A, SGCA, SH3BP2, SH3PXD2A, SIM1, SIPA1L3, SLC49A3, SLC4A10, SLC5A2, SLC5A4, SLC7A4, SLCO1A2,
SMURF1, SNX29, SPHK2, SPO11, SRCAP, STARD7, SYDE1, SYNJ2, TAF1, TAF4, TATDN2, TBC1D1, TBC1D22A, TBC1D8, TBX10, TCEA2, TIAL1, TIMELESS, TIMM50, TNFRSF4, TNR, TNS4, TP53AIP1, TRMT44, TRPV5,
TSSK2, TUB, TUBB6, TUBG1, TULP1, URB1, USP2, USP22, USP6, VSX1, WDR62, XRCC6, YES1, YIF1B, ZBTB7A, ZCCHC4, ZNF154, ZNF3, ZNF324B, ZNF41, ZNF471, ZNF576, ZNF614, ZNF771, ZNF80

Gene set: OXTR knockdown 96h HCC515
